CPC006 HT115 6H-azd8055-10.0
Homo sapiens, Enrichr library LINCS L1000 Chem Pert

Set type: genes differentially expressed after treatment with a drug or compound
Resource: https://clue.io/

Up-regulated or higher (81):
CREB3L1, LINC00574, CCKBR, PLEKHH3, ACSBG1, AP3S2, ACTB, CTSK, ALG12, BLK, DNAJC13, BHLHE40, BLNK, EI24, CCNF, FLT1, ACVR1B, CCHCR1, CHRNG, CPS1-IT1, CPNE6, APIP, CAST, HK1, HNRNPH2,
DKK3, WIPI1, CYP1A2, ELK4, EBP, ALDH6A1, APOF, CAPN10, ALDH7A1, BCKDK, CUL5, CDC14B, DPYD, EBNA1BP2, TFAP2A, CLDN15, ASMTL, TWF2, PDE4DIP, CD3E, AMIGO2, PUM2, AFM, HESX1, BLOC1S1,
TAF1A, BMP10, ADAR, H2AZ1, CASP6, ARID4B, BACE1, SLC25A4, CD33, EPOR, ADIPOR2, TM4SF1, GABRP, CLEC4A, ADCYAP1, HPCAL4, AMDHD2, REX1BD, CPN2, OXA1L, GNAT1, ARHGAP25, EHMT1, CPS1, TEX10,
DENR, HCFC2, INPP5D, APOBEC3A, TEAD3, C1orf35

Down-regulated or lower (50):
- ABCC5 (ATP binding cassette subfamily C member 5)
- ACAA1 (acetyl-CoA acyltransferase 1)
- ACLY (ATP citrate lyase)
- APOE (apolipoprotein E)
- ATP2B2 (ATPase plasma membrane Ca2+ transporting 2)
- ATXN1 (ataxin 1)
- B4GALT4 (beta-1,4-galactosyltransferase 4)
- BSPRY (B-box and SPRY domain containing)
- BZW1 (basic leucine zipper and W2 domains 1)
- CBFA2T2 (CBFA2/RUNX1 partner transcriptional co-repressor 2)
- CD320 (CD320 molecule)
- CDC16 (cell division cycle 16)
- CENPC (centromere protein C)
- CEP104 (centrosomal protein 104)
- CLCNKB (chloride voltage-gated channel Kb)
- COL4A3 (collagen type IV alpha 3 chain)
- DHDDS (dehydrodolichyl diphosphate synthase subunit)
- DICER1 (dicer 1, ribonuclease III)
- DPM3 (dolichyl-phosphate mannosyltransferase subunit 3, regulatory)
- DRD3 (dopamine receptor D3)
- DUSP6 (dual specificity phosphatase 6)
- EED (embryonic ectoderm development)
- ENOPH1 (enolase-phosphatase 1)
- FLJ11292
- FRS3 (fibroblast growth factor receptor substrate 3)
- HSPH1 (heat shock protein family H (Hsp110) member 1)
- IFT81 (intraflagellar transport 81)
- IGHM (immunoglobulin heavy constant mu)
- IMPG1 (interphotoreceptor matrix proteoglycan 1)
- ITCH (itchy E3 ubiquitin protein ligase)
- JADE2 (jade family PHD finger 2)
- LARP1 (La ribonucleoprotein 1, translational regulator)
- MELK (maternal embryonic leucine zipper kinase)
- MPZL1 (myelin protein zero like 1)
- MYDGF (myeloid derived growth factor)
- NAXD (NAD(P)HX dehydratase)
- NOTCH1 (notch receptor 1)
- NREP (neuronal regeneration related protein)
- PARM1 (prostate androgen-regulated mucin-like protein 1)
- PGRMC1 (progesterone receptor membrane component 1)
- PHGDH (phosphoglycerate dehydrogenase)
- PRDM2 (PR/SET domain 2)
- PSORS1C2 (psoriasis susceptibility 1 candidate 2)
- PTMA (prothymosin alpha)
- SMARCA5 (SNF2 related chromatin remodeling ATPase 5)
- TGM2 (transglutaminase 2)
- ZNF148 (zinc finger protein 148)
- ZNF586 (zinc finger protein 586)
- ZNF821 (zinc finger protein 821)
- ZNF83 (zinc finger protein 83)
